Organism: Homo sapiens
Source: CM4AI KOLF21J CRISPRi Gene Perturbation Atlas, Harmonizome

Up-regulated genes (255):
MR1, TPPP, ABCD2, LGALS9, FIBCD1, SFTPB, TRABD, FSCN2, MEIKIN, LMOD2, PTPN20, PNLIPRP2, SLC38A3, DNM1, SULT2A1, STXBP3, RIMBP3C, URAD, GYPB, CD300LG, DLK1, GABRD, THEM5, RBAK, S100P,
SELENOT, MMP16, GREB1L, SLC25A31, GPBP1, ZNF548, MGP, FGD2, ORC1, NEUROD2, RHOXF1, RNASE6, GPN2, ZDHHC12, GTF3C4, C2CD4B, MED9, KCNH3, TNR, CCDC9B, TMEM89, TRIM10, ATP4B, KIAA1586, TIGIT,
GOLT1B, FAM90A1, RAB44, TRAPPC8, POLE2, CLEC7A, VSIR, ROPN1, ERVV-1, GAD1, ATP13A5, NDRG1, EVA1C, PODNL1, CST9L, PLXNA2, TRIM74, UBE2H, MS4A15, CER1, TSKS, SLC22A23, NTSR2, ITIH2, TPR,
TNNI3K, MORN4, TGM3, ART1, CD209, ZACN, S100G, INSM2, TESMIN, RHCG, OVOL1, CIMIP2B, SSTR3, PSMA8, CYP17A1, SPRR2F, CRB1, LIPM, DEPDC1B, PKD1L1, FNDC3B, NCF1, VAX1, ALDH1L2, MANF,
TMPRSS12, MZB1, GNAT3, MYADML2, BSPH1, IL6, RNASEL, LTB, RPEL1, AMT, CHD6, GJD2, FAM178B, ABCA9, SIX2, PSAPL1, FOLR3, MKS1, NFIB, FGF17, SLC39A12, MAP3K20, LAMTOR2, PACC1, PTTG2,
PRRG4, RNF224, DDN, REELD1, TSHB, CISH, SELPLG, ADNP, ZAP70, CFAP65, GOLGA8H, OR2B6, SPECC1L, OSGEPL1, XPO7, PIGM, PITX1, TMEM225B, NUDT18, TIAM2, KCNA2, FOXR1, BTN1A1, ANLN, PRSS22,
PRH2, ZNF90, DSG3, GATA3, OTP, GREM1, GCM2, CIMIP4, LHX2, ASCL3, C17orf107, HLF, LDHAL6A, PTGER2, PHYHIPL, FAM25G, PARP15, P2RY6, BCL3, HCK, HECTD4, CCNI2, ZNF467, CCDC198, ANK2,
CLEC18B, GOSR1, GALT, CRYGD, FAIM2, TMEM71, PPP3CB, LOC124903372, GSTT4, C9, RAB36, SYNGR4, CSNK1A1, PROX2, OR9H1, PRSS41, SPDEF, CHRNA6, VAV1, C4orf17, THBS4, IL4I1, FDX2, PRB2, SNX24,
AGMAT, SFMBT2, HORMAD2, IL12A, WDR47, SPEM1, GPR75, GSTCD, TNFRSF17, CYP20A1, KLHL35, MLLT1, NMBR, ADGRL3, MICALL1, CLEC20A, OR14A16, COL19A1, SRPRA, COL4A3, PRR35, SLC9A2, ALDH3A1, MST1, NECTIN4,
EFCC1, ACSM4, SOX2, BEND7, C7orf33, OLAH, HEMGN, RSPH4A, RGSL1, OR2A25, FAM43B, BDH2, EPN3, ANKRD23, ZNF132, SLC28A2, TRIM31, SDR16C5, LRRC53, ANGPTL3, TXNDC8, CYSLTR1, AADAT, CFAP45, ETV3L,
PCDHAC2, TNFRSF14, ZNF726, ZKSCAN3, SLC6A1

Silenced gene: SEPTIN6
